Organism: Homo sapiens
Source: Enrichr library LINCS L1000 Ligand Perturbations
Set type: genes differentially expressed after treatment with a ligand
Resource: https://clue.io/

Up-regulated or higher (135):
- ISG20 (interferon stimulated exonuclease gene 20)
- GSAP (gamma-secretase activating protein)
- HLA-E (major histocompatibility complex, class I, E)
- ICAM1 (intercellular adhesion molecule 1)
- IFI44 (interferon induced protein 44)
- TAPBPL (TAP binding protein like)
- CD3D (CD3 delta subunit of T-cell receptor complex)
- RTP4 (receptor transporter protein 4)
- PARP12 (poly(ADP-ribose) polymerase family member 12)
- IRF1 (interferon regulatory factor 1)
- TRIB2 (tribbles pseudokinase 2)
- STOM (stomatin)
- BCL6 (BCL6 transcription repressor)
- SRGN (serglycin)
- CCL20 (C-C motif chemokine ligand 20)
- RARRES1 (retinoic acid receptor responder 1)
- HLA-C (major histocompatibility complex, class I, C)
- USP18 (ubiquitin specific peptidase 18)
- CD55 (CD55 molecule (Cromer blood group))
- IFIH1 (interferon induced with helicase C domain 1)
- CLEC2B (C-type lectin domain family 2 member B)
- HLA-A (major histocompatibility complex, class I, A)
- MVP (major vault protein)
- GCH1 (GTP cyclohydrolase 1)
- TAPBP (TAP binding protein)
- CD2 (CD2 molecule)
- CTSS (cathepsin S)
- ISG15 (ISG15 ubiquitin like modifier)
- IFI16 (interferon gamma inducible protein 16)
- MCUB (mitochondrial calcium uniporter dominant negative subunit beta)
- IFITM1 (interferon induced transmembrane protein 1)
- VCAM1 (vascular cell adhesion molecule 1)
- CXCL1 (C-X-C motif chemokine ligand 1)
- BTN3A1 (butyrophilin subfamily 3 member A1)
- DDX60 (DExD/H-box helicase 60)
- STAT1 (signal transducer and activator of transcription 1)
- IFI35 (interferon induced protein 35)
- IRF7 (interferon regulatory factor 7)
- IL32 (interleukin 32)
- APOL1 (apolipoprotein L1)
- HLA-DPA1 (major histocompatibility complex, class II, DP alpha 1)
- TRBC1 (T cell receptor beta constant 1)
- CCL5 (C-C motif chemokine ligand 5)
- IGL (immunoglobulin lambda locus)
- RSAD2 (radical S-adenosyl methionine domain containing 2)
- TAP2 (transporter 2, ATP binding cassette subfamily B member)
- APOL3 (apolipoprotein L3)
- CD69 (CD69 molecule)
- HLA-B (major histocompatibility complex, class I, B)
- HCP5 (HLA complex P5)
- BTN3A3 (butyrophilin subfamily 3 member A3)
- SOD2 (superoxide dismutase 2)
- ELOVL5 (ELOVL fatty acid elongase 5)
- C1R (complement C1r)
- SP110 (SP110 nuclear body protein)
- SERPINB1 (serpin family B member 1)
- TNFSF10 (TNF superfamily member 10)
- CD74 (CD74 molecule)
- PLAAT4 (phospholipase A and acyltransferase 4)
- APOBEC3G (apolipoprotein B mRNA editing enzyme catalytic subunit 3G)
- RGS1 (regulator of G protein signaling 1)
- BTN3A2 (butyrophilin subfamily 3 member A2)
- IFI30 (IFI30 lysosomal thiol reductase)
- GLRX (glutaredoxin)
- APOL2 (apolipoprotein L2)
- HLA-F (major histocompatibility complex, class I, F)
- C1S (complement C1s)
- PLSCR1 (phospholipid scramblase 1)
- IFITM2 (interferon induced transmembrane protein 2)
- HEBP1 (heme binding protein 1)
- XAF1 (XIAP associated factor 1)
- IFITM3 (interferon induced transmembrane protein 3)
- PLA2G2A (phospholipase A2 group IIA)
- OAS3 (2'-5'-oligoadenylate synthetase 3)
- CEP15 (centrosomal protein 15)
- INPP1 (inositol polyphosphate-1-phosphatase)
- OAS1 (2'-5'-oligoadenylate synthetase 1)
- PSME2 (proteasome activator subunit 2)
- CD47 (CD47 molecule)
- RIGI (RNA sensor RIG-I)
- IGFBP2 (insulin like growth factor binding protein 2)
- IFI27 (interferon alpha inducible protein 27)
- IFI6 (interferon alpha inducible protein 6)
- HLA-G (major histocompatibility complex, class I, G)
- IFI44L (interferon induced protein 44 like)
- BST2 (bone marrow stromal cell antigen 2)
- SECTM1 (secreted and transmembrane 1)
- NMI (N-myc and STAT interactor)
- SERPINA3 (serpin family A member 3)
- PSMB8 (proteasome 20S subunit beta 8)
- PSMB10 (proteasome 20S subunit beta 10)
- WARS1 (tryptophanyl-tRNA synthetase 1)
- KCNE4 (potassium voltage-gated channel subfamily E regulatory subunit 4)
- OAS2 (2'-5'-oligoadenylate synthetase 2)
- IFIT3 (interferon induced protein with tetratricopeptide repeats 3)
- TNFAIP6 (TNF alpha induced protein 6)
- CBR3 (carbonyl reductase 3)
- MICB (MHC class I polypeptide-related sequence B)
- ERAP2 (endoplasmic reticulum aminopeptidase 2)
- C2 (complement C2)
- GBP1 (guanylate binding protein 1)
- ATF3 (activating transcription factor 3)
- PHF11 (PHD finger protein 11)
- IDO1 (indoleamine 2,3-dioxygenase 1)
- CXCL11 (C-X-C motif chemokine ligand 11)
- TNFAIP3 (TNF alpha induced protein 3)
- GBP2 (guanylate binding protein 2)
- SP100 (SP100 nuclear body protein)
- MX1 (MX dynamin like GTPase 1)
- CASP1 (caspase 1)
- KLHL21 (kelch like family member 21)
- CXCL10 (C-X-C motif chemokine ligand 10)
- NNMT (nicotinamide N-methyltransferase)
- GJA1 (gap junction protein alpha 1)
- HLA-DRA (major histocompatibility complex, class II, DR alpha)
- PSME1 (proteasome activator subunit 1)
- SHFL (shiftless antiviral inhibitor of ribosomal frameshifting)
- CFB (complement factor B)
- SERPING1 (serpin family G member 1)
- TRIM21 (tripartite motif containing 21)
- MUC1 (mucin 1, cell surface associated)
- UBE2L6 (ubiquitin conjugating enzyme E2 L6)
- CASP7 (caspase 7)
- IFIT5 (interferon induced protein with tetratricopeptide repeats 5)
- APOL6 (apolipoprotein L6)
- LGALS3BP (galectin 3 binding protein)
- UBA7 (ubiquitin like modifier activating enzyme 7)
- E2F2 (E2F transcription factor 2)
- ETNK1 (ethanolamine kinase 1)
- SP140L (SP140 like nuclear body protein)
- CXCL9 (C-X-C motif chemokine ligand 9)
- TRIM22 (tripartite motif containing 22)
- TAP1 (transporter 1, ATP binding cassette subfamily B member)
- IFIT1 (interferon induced protein with tetratricopeptide repeats 1)
- IRF9 (interferon regulatory factor 9)

Down-regulated or lower (170):
MPZL2, SEL1L3, ZNF185, EZR, PODXL, NPDC1, DACH1, PDE2A, PTN, VPS37B, NDNF, EPHA3, CPA3, CETN3, ADAM28, IGFBP4, SLC2A4RG, NR1D2, FSCN1, RBM34, CEACAM5, CXCL12, MS4A4A, CORO1A, VCAN,
DPT, CDKN2A, IRAG2, IPO13, TMEM176B, COL6A1, TGFBR3, RBM47, CDK14, NYNRIN, OLFM1, DENND1B, ATP1B1, SPINK5, SLC26A2, MUC5B, TIMP3, MAGEA6, S100A2, TLE2, GUCY1A1, FBN2, RRBP1, PRSS21, KCTD12,
SPRY2, AREG, KLF5, SLPI, KAT6B, S100A9, SORBS2, CALM1, LPL, SLC39A8, FRZB, OBSL1, KPNB1, CTDSPL, MYBL1, SLC35F2, STAB1, AZU1, FEZ1, PDGFD, CREB3L2, EFNA5, BCL11A, FOXG1, FOLR1,
GABRP, SCGB2A1, TANK, IL33, GATM, LYVE1, IPO7, TPSB2, CEACAM7, MS4A1, CLDN10, LIMCH1, FUCA1, CXCL14, DAB2, CCL21, PAPSS1, TMED9, EIF5A, ZC2HC1A, PLCG2, RBPJ, FBLN2, YTHDF1, CX3CR1,
MGLL, GALNT14, NR2F2, C4BPA, MFAP4, NT5DC2, BBLN, PALLD, TCF4, TMT1A, LTBP1, TFPI, ELK3, GATA2, MFAP2, FLRT2, NR4A3, IGHD, FGFBP1, TPBG, PADI2, SCGB2A2, SSBP2, SLC47A1, NFATC3,
DKK1, WFS1, SLCO2A1, SUSD4, KCNN4, NUCKS1, CD44, RASGRP3, MEF2C, TPSAB1, CYP1B1, ELN, PEG10, TOPBP1, CPD, NFIB, RRAGD, FAM120A, ABCC3, SPRR3, MFAP5, SPRR1B, BCAS1, MAP1B, PHACTR2,
TRAPPC3, TGFA, IGHA1, MAGEA12, VGLL1, ACTN4, CFD, MMP7, PCSK1N, FGFR1, LHX2, F13A1, CDC42BPA, FABP4, MAGEA3, MSX1, EIF1AX, TIMM17B, FLNA, CCL19

Gene list: IFNG-SKBR3
